colecalciferol-6656
Homo sapiens, Harmonizome dataset CMAP Signatures of Differentially Expressed Genes for Small Molecules

Set type: small molecule perturbation
Association: gene-small molecule associations by differential expression of gene following small molecule perturbation
Measurement: gene expression by microarray

Increased expression (98):
SGCD BCL2L10 CASP2 HLA-DPA1 ETV1 CLIC5 PCDHB13 RSPH14 LRRC2 SPRYD7 PRAMEF12 CCDC170 PNPLA3 DMP1 LDAH THOC5 TBX5 RAB35 XPNPEP3 RUNX1T1 CEP135 FOXRED2 CFLAR PSG4 RBM12B
GREB1L CDC14B PTPRR RPL35A AP4S1 TFDP3 LINC00312 PTGER1 ACSL5 GDPD3 EML2 MORC1 ARID4B B9D1 SLC6A20 TNFSF18 COBLL1 ZNF287 CST4 KLHL25 PSMB2 ANGEL2 SH2D2A PLA2R1 PATZ1
KMO SH3BP2 DBF4B OLFML2B BEX1 NOX1 CLDN11 ZNF76 LARP7 ITGB3 PCP4 RASAL2 A4GALT ATXN2L OGFR FLOT1 FBXO40 GAD2 TENT5C PTGDS C8A KLHL35 PGGHG SOSTDC1 MAGEA5P
ZHX3 ZNF492 ADARB1 AHCYL1 POFUT1 TRD ZNF778 KCTD14 UBXN1 SLC24A1 PDGFB PCNX1 FGFR1 STMN4 SALL1 AIF1 CD300A GALNT3 SDHB ATP10B RERE HAP1 RALGAPA1

Decreased expression (96):
ABHD4, ADAM23, AOC2, APOLD1, ARHGEF5, ATAD5, ATAT1, ATP8B2, B3GNT3, BBC3, BTF3P11, C14orf93, CCDC106, CCDC198, CCL27, CIDEC, CNGB3, CPLANE1, DCAF4, DHX38, DSPP, DUSP8, EXD3, FAAP24, FRS3,
GABBR1, GEMIN8, GIT1, GLS2, H4C5, HERC3, HLA-DMB, HLCS, HOXA1, HOXA4, HOXA7, HOXC10, IL1RAPL2, JHY, KCNS1, KLF3, KLK7, LMCD1, LPAR4, LRP3, ME3, MED9, MTSS2, OLFML3, OPA3,
OPRPN, ORAI3, PAIP2B, PARP3, PIP5K1C, PITPNM1, PLCG2, PLXNB3, PMCHL1, PPP1R2C, PRKACG, PRSS53, PSKH1, PSMB9, PTK7, RAD54L2, REM1, RGCC, RNF39, SCN1B, SEMA4D, SETBP1, SH3TC1, SLC68A1, SLC9A8,
SPATA1, SPTBN2, SYTL2, TAOK1, TEDC2, THRAP3, TMEM121, TMEM242, TMSB15A, TNFRSF13B, TNFSF13, TRPV6, USB1, USP27X, VASH1, VGF, WHRN, ZFHX3, ZNF219, ZNF391, ZNF747
